# Thiorphan

Organism: Homo sapiens
Source: Enrichr library LINCS L1000 Chem Pert Consensus Sigs
Set type: genes differentially expressed after treatment with a drug or compound
Resource: https://maayanlab.cloud/sigcom-lincs/#/Download

Up-regulated or higher (248):
CRYAB, SSB, GRIA2, ADIRF, EDEM3, NDRG3, KPNA2, NELL2, INAVA, TBXA2R, RIPK4, SUMO3, MXRA5, CNR1, HSPH1, RCAN2, DLC1, KIT, GPRC5A, ITGB4, KRT13, TIAM1, FCGBP, MATR3, CX3CR1,
RAB23, PLP2, DLGAP5, MFGE8, ITM2A, MAP1B, ELAVL4, C2CD5, MPC2, ABCC3, HNRNPM, PAK2, ID1, KIF3B, PCSK1N, TRIP13, DSTN, HMGB1, ACTR2, F2R, PEG3, MX1, PAEP, GFAP, SLCO2B1,
PGAM1, KLHDC3, PLPPR4, LPAR6, ADGRF5, CD14, CHGB, YWHAH, EIF5, LAP3, CDC20, CDCA3, EDIL3, MPZL2, RIMS3, MMP13, CDC45, JAG1, IFIT1, TOX3, EFHD1, SMAD1, CARD10, PRKCA, SDC2,
FEZ1, NCKAP1, ELN, CPNE1, TRIM14, PLAT, PLLP, POSTN, ADD3, WWP2, MRPS2, SRSF1, ITGA6, TNFSF10, CLEC1B, POGLUT2, WNT5A, GREM2, SLC29A1, ZNF512B, CTPS1, RAB14, HAMP, SUN1, AGT,
OSMR, SKP1, KRAS, DPYD, C1QA, MMP1, SORBS2, AHR, SCAF11, NUP62, RIN2, OAS2, ENC1, C1QL1, AMIGO2, SYBU, LTBP1, PSMD11, MS4A6A, FGFR3, EPS8, MYBL1, MANSC1, HNRNPA3, LAMC2,
GRB7, IFI44L, RSAD2, GPM6A, DNM1L, MET, UAP1, SPRED2, SKP2, TIMP3, PPP2R5E, MICALL2, TPM4, HSPA8, KRT15, ELK3, RPS6KA3, CA10, BRINP1, SNAP25, CSE1L, DUSP2, COL4A2, ID4, LYPD1,
CHN1, HMGB2, CDC42EP3, SCRG1, COPS7A, PDE4B, APOD, INA, CALD1, LDHA, RNF19B, PFKP, MGP, B4GALT6, TGFBR2, FRZB, ADARB1, DUSP7, CTSZ, CXCL14, PMP22, OAS3, TES, HSP90AA1, MRTFB,
ACAN, PIK3CA, CAVIN1, HAT1, GRWD1, EMP1, HEATR1, MAL, HLA-DPA1, VDR, ACTB, SRC, IL1RAP, HDGFL3, EHD3, ATP1A1, ADCY1, TNFRSF11B, FAXDC2, UBQLN2, TNC, PXMP2, APLP2, MED13, RAMP1,
HSPA12A, VAMP8, TAGLN2, SAMD4A, SCAND1, CCNB1, RALYL, SERPINI1, IPO5, DCAF6, TUBB2B, INPP5A, RANBP1, SLC2A3, UBE2G2, AKAP1, PSCA, TBC1D1, SCG3, PNMA2, APBA2, RAB5C, DIXDC1, PCK1, GUCY1B1,
SMC4, GNAS, CIT, PTMS, CD93, NLGN4X, TRHDE, RGCC, S100A2, AQP3, VPS37B, PLK1, KIF20A, WSB2, FAM107A, PDGFC, CHST1, LBH, LHFPL6, KRT7, PDGFRA, STEAP3, LY6E

Down-regulated or lower (241):
MZB1, SPP1, ZNF586, CYP11A1, MLPH, MS4A1, NCK1, ITGAM, AXIN1, HMGCS1, TPD52L1, MTUS1, CILP, FSTL1, AKR7A3, CSTA, CRISPLD2, MSMB, CEBPG, RNH1, TFF1, CLGN, RDH11, SSR3, CEACAM8,
ZNF589, MGAM, ALDH2, CDKN1A, PLCG2, ARMCX6, FBXO11, DYNLT3, RHOF, DEFA4, ELANE, TM7SF2, HAL, CD177, SLPI, IPO13, CAMP, LGALS4, CYP1B1, ARMCX1, CD22, ZSCAN31, S100A8, KLK7, PAGE4,
AKR1C3, RPS4Y1, IKZF1, CST7, BASP1, CALCA, ARMCX2, ALCAM, ZSWIM8, SPON2, FASTKD5, TIMM9, RAD23B, SGK1, GDF15, CXCL5, CRABP2, LILRA2, HLA-C, MMP8, RARRES1, BLVRB, RPS6KA2, EIF5A, ATP6V0B,
PPP1R16B, CDK2AP2, HERPUD1, CD40, RABGAP1L, ALDH1A1, CD19, ME1, SERPINB2, RASSF2, RNASE3, KLK5, GULP1, ACAT2, HILPDA, AKAP12, SULT1C2, ANXA5, FCN1, C5AR1, AQP9, FGG, TXNIP, IDI1, LXN,
FST, CASP2, CXCL8, BPI, LY96, CD52, FADS2, RND3, SPINK2, SQSTM1, MRPS16, ASS1, PDGFRL, RHOB, LSM5, MB, TIPARP, FKBP11, CPS1, BID, TSPAN8, MT1X, SC5D, SDF2L1, NTS,
SEL1L3, PLOD2, IL32, TIMM22, PLIN2, ATF4, HLA-B, PLXNC1, ANXA3, FUCA1, FTH1, CYP51A1, CHP1, CLEC2B, PSMB8, UQCRH, MSMO1, BTG2, LCP1, DCTD, PRG2, LTF, INSIG1, SLC7A11, GSTT2,
KLK11, PILRB, QPCT, CYBA, TNNT1, SAT1, S100A12, TCN1, SMCO4, RRAGD, MFAP2, PSAT1, BAX, CSF2RB, APOC1, AKR1B10, CAPN3, DHCR7, SCYL3, HSD11B1, TRIM16, CHAC1, THEMIS2, DDIT3, MAP1LC3B,
OPN3, SUCO, CD55, CLU, MOSPD1, PGD, LRRC17, MS4A3, LCN2, KLK10, PLAAT3, HTATIP2, CCN5, ARG1, TFF3, ABCA8, TLE4, FOXO1, CPM, FABP4, ATP6V1D, MID1IP1, LAMTOR5, GOLM1, SPTSSA,
SCD, GREB1, BIRC3, WDR7, LSM8, MDK, STAR, FADS1, CRELD2, IL16, CCNL1, PLA1A, TTC39A, CYB5R2, DHCR24, ABLIM1, BANK1, DLK1, ISG20, SLC16A6, FOXN3, POU2AF1, SLC67A1, FDPS, GSTM3,
S100P, ATP6V0E1, G0S2, BAD, HMOX1, FCGR3B, TPP1, TNFSF4, HOPX, GPR37, SERPINB7, DNAJA3, SERPINB4, CDKN1C, MAGEA3, HMG20B
